Organism: Homo sapiens
Source: BioGRID ORCS
Library: Avana (CRISPRn, knockout, Cas9)
Format: Pool, negative selection
Genes scored: 17670
Analysis: CERES
Hit criterion: Score.2 (FDR) < 0.05
Study: Meyers RM (2017), PMID 29083409

Hits (1746):
RAN, POLR2L, PSMD7, TBC1D3C, PSMB3, BUB3, KIF11, EIF2S1, TXNL4A, POLR2I, CDC45, PCNA, POLR3K, SS18L2, SRSF2, RNGTT, VPS25, PRPF8, WDR82, PSMA1, POLR2J, SF3A1, RPL12, HAUS1, SNRPD1,
POLR1C, FARSB, GINS2, NCAPG, MMS22L, SNRNP200, SF3B4, CDC123, CIAO3, SARS1, SNRPA1, RPL23, RPS29, SNRPD2, YARS1, YRDC, RPL37, DPAGT1, SPC24, TRMT112, WEE1, SNRPF, POLR3H, NIP7, PSMG4,
KPNB1, SUPT6H, RPS20, AIRIM, CCT3, POLR3A, RBM39, NCBP2, RPL27, PRELID1, CHMP2A, ETF1, LSM2, PAFAH1B1, CDCA8, ANKLE2, MED30, DONSON, SNRPB, RFC3, LTO1, DYNLRB1, NARS1, PUF60, POLE2,
DHDDS, POLD3, PSMB6, NELFB, WDR43, MED11, MIS18A, NFS1, PMPCB, ESPL1, AARS1, PSMD3, SF1, POLR2B, PSMB5, PLK1, INTS3, SRSF7, EEF2, DBR1, DNAJC17, PCBP2, CHMP6, PSMA3, BUD31,
ARIH1, CFAP298, PSMA6, SNAPC1, HNRNPK, BIRC5, DDB1, MAK16, ATP6V1F, DTL, CDC23, CCT4, NEDD1, BUD23, RNPC3, CLNS1A, CENPK, GUK1, NDC80, TOP2A, RACK1, DHX8, SF3B5, H3C15, CDK1,
KIF18A, RUVBL1, LRR1, DHX37, PRPF19, RPP21, NEDD8, CDC16, PSMB4, ATP6V0C, SAP30BP, TARS1, TXN, PSMA2, MASTL, PSMD4, LUC7L3, RRM2, RPAIN, EIF3CL, CHAF1B, PSMD14, TOMM40, RRM1, SFPQ,
ACTR2, PRPF38B, RPS9, ELOB, PHB1, PRPF31, PFDN2, RPL8, ATP6V1B2, NUS1, CDC7, FAU, PPWD1, CDK7, SNRNP25, XRCC6, GPN1, SYS1, COPB1, PSMC5, NUP93, PSMA7, ANAPC11, UBE2M, RPL37A,
MYC, SMU1, TAF6, TBC1D3H, RMP64, PDRG1, DDX41, SOD1, MTBP, WDR75, RPS3, SNAPC2, COPS6, ORC6, CDC27, TIMELESS, DUT, NUDT21, ARL2, TTC27, PDCD2, CENATAC, CCNA2, COPA, WBP11,
ZMAT2, TBCB, CENPW, RPS13, DTYMK, SUPT5H, NOP2, CDC5L, GGPS1, EXOSC8, CIAO1, FOXD4, DYNC1I2, CPSF4, EIF3G, ZNHIT2, SF3A2, PHF5A, CHERP, RPS8, RPL4, SDE2, DAD1, INTS11, INTS9,
TPX2, POP5, GAPDH, RACGAP1, HNRNPH1, ELL, SF3B3, PRMT1, LSM8, WDR77, SF3A3, BRF2, RPS6, GSPT1, MTREX, SNRPC, VCP, ATP6V0B, PSMD6, UTP15, ZBTB11, COPS5, RPS11, CDC20, RPS16,
ATP6V1G1, YARS2, ANAPC2, RPL24, EIF5, PRPF6, TRAPPC1, OSGEP, TRIAP1, LYRM4, RBM25, EIF1AD, DDX56, RPA1, RPL18, AFG2B, CDK9, SENP6, RPL11, RAD9A, XAB2, RPS19, FBL, POLR2E, RPN1,
SPOUT1, TICRR, RPL3, NUP85, NUP133, CPSF1, RBM48, DDX49, RBM22, U2AF2, UTP4, H2BC11, TRNT1, TMED7, DNAJC9, CLTC, AURKB, ELP5, GPN2, RPL10A, TCP1, DDX54, NCBP1, ZPR1, RPA3,
POLR3B, ECD, YKT6, SNRNP70, SNRPE, THOC7, LSM7, NVL, HYOU1, CARS1, CHMP5, POLR2A, POLE, MARS1, TRAPPC4, NOP58, USP36, PMF1, GINS3, CHD4, XPO1, NIFK, CSNK2B, NOL10, POLR2C,
RCC1, ARMC7, POLR1A, PRC1, CWC22, NAA50, NUP205, HNRNPC, THAP1, HSPA9, GTF2A2, PSMC3, TIMM10, SPC25, TBCC, RPS25, POLR2D, CHEK1, CIAO2B, U2AF1, CDT1, RPL7, ALDOA, MRPL21, TOMM22,
SNW1, IMP4, RPL38, EIF3B, TUT1, RSL24D1, ATP6V1A, TAF1C, PSMD1, BOP1, RPLP2, RBM8A, RPL19, GNL2, PSMA5, FEN1, PPP1R12A, RAE1, KARS1, TUBGCP6, GEMIN5, RPS15, PPP1R8, NAA15, AFG2A,
RUVBL2, ECT2, UTP3, NUP43, HARS1, PKMYT1, ISCU, RPS15A, SBDS, RPS12, RAD21, UTP20, EIF2B3, SNAPC3, RRP12, LONP1, NOP10, PRKRA, PRIM1, PWP2, ACTL6A, BYSL, PELP1, PABPN1, MCM7,
MCM4, EXOSC4, TBL3, COPB2, PPP1R10, PCBP1, HSPE1, SNU13, XRN2, RPL9, PPIL4, KANSL3, BUB1B, TRRAP, PRPF38A, RPL27A, PSMA4, DDX55, GINS1, GRPEL1, URB1, NUF2, GTF2B, EIF3A, NOP9,
KRR1, TUBB, CCT2, OIP5, POLA2, WDR18, GRWD1, POLR2G, RPL14, EIF6, NACA, RPP30, PCF11, SMN2, CRNKL1, RBM28, RFC2, EIF2B2, SMC2, TSR1, CTCF, RPS28, CKAP5, IARS1, QARS1,
PAXBP1, CCT5, WDR12, CNOT3, EXOSC6, INTS4, ATP1A1, COPG1, PSMB2, CCDC86, SNRPD3, SSRP1, EIF3D, RNMT, RPL13, SYF2, PRPF3, ERH, EIF3E, RPL31, HSPD1, PNKP, SRBD1, RANGAP1, H3-3A,
POLR1B, YJU2, ELP6, POLR1H, RPL32, RPS18, PPP4C, ALG11, ILF2, SAE1, PFDN6, XPO5, ZMAT5, CPSF2, SEC13, KRABD5, NOC3L, CRCP, MED8, CAPZB, RFC5, RPL35, SRSF3, SNRNP27, AURKA,
STRAP, OR4F4, PHB2, ST20-MTHFS, EEF1A1, DYNC1H1, SLC7A6OS, GPN3, MRPL57, TRAPPC3, NRDE2, SSU72, HEATR1, METTL16, UBL5, TINF2, TANGO6, VIRMA, CSTF1, ZNF830, SEC61A1, CCNH, WDR5, NOP56, SDHD,
DDX51, HDAC3, TNPO3, PSMC2, UBR4, MRPL16, PAK1IP1, CNIH4, ANAPC4, RPL18A, CENPN, USPL1, ROMO1, SYMPK, PSMC6, ATP2A2, LETM1, SRSF11, RPL5, TUBGCP2, PMPCA, GTF2E1, IK, RPS17, SMG1,
SRP14, RPLP0, DCTN5, USP5, ACTR8, PSMD12, AHCTF1, WARS1, NAE1, UBTF, DDX42, RBBP5, DDX10, CDC6, RPL26, ZC3H8, MAD2L2, SLU7, DDX47, UBA2, TMA16, MRGBP, EBNA1BP2, WDR55, RBM17,
MRPL4, RSL1D1, RPL7A, H2BC13, RPS24, SF3B2, POLR1E, SRSF1, WDHD1, PPP1R2, CSTF3, TPR, SART3, CTDP1, COPS4, FMC1-LUC7L2, SMC4, MIS18BP1, NPLOC4, LSM4, TONSL, RABGGTB, RPAP1, MVK, CHCHD1,
NOP14, HSPA5, NLE1, CDC42, EIF3I, THOC1, BRIX1, DNM2, ZNG1B, NOL9, MYBL2, PHAX, CIAPIN1, SNAP23, UFD1, CHAF1A, SCFD1, SOD2, EIF3H, PI4KA, PDCD11, MDN1, ISY1, SKA3, UPF1,
RPL17, EIF3M, FCF1, MFAP1, CSE1L, TAF7, DDOST, VARS1, PCID2, MNAT1, MCM5, RBBP6, TPT1, INS, ICE2, MED17, ELP1, RRN3, SAP18, POLD1, LSM3, FAM86B1, COPS3, NOC4L, SMC3,
SLC39A7, NSF, TOP3A, CCDC174, ALG14, IMP3, CACTIN, SEH1L, TUBGCP5, DCTN6, PPA1, IPO13, COPZ1, NSMCE3, DMAP1, TACC3, RPL36, TAF8, DHX33, EIF4A1, RPP14, TMED2, NMT1, SNAPC5, THOC3,
IFITM3, POLR3F, GTF2H4, PRMT5, HNRNPM, NFYC, MCM3AP, NOP16, BMS1, BORA, EXOSC2, BRF1, NUP107, AKIRIN2, RIC1, TRAPPC8, ACIN1, GTPBP4, RNPS1, RPS3A, DHX15, POLR1F, BRD4, NCAPD3, SF3B1,
DNAAF10, SRP54, CDIPT, EXOSC10, ABCE1, WDR74, TARDBP, DDX24, NCAPG2, RABGGTA, SPCS2, FARSA, ARCN1, MMS19, TICAM2, JAZF1, EWSR1, ATP6V1E1, KRI1, TIMM44, CDK11A, NPAT, RBM14, COG3, INCENP,
NHP2, WDR1, PLRG1, ESF1, BCLAF1, NDOR1, FBXO5, HINFP, RBM19, MCM6, TMEM258, SEPHS2, HAUS6, RGPD6, MCM2, CENPA, INTS1, UBC, PRELID3B, SNRNP40, PSMD13, DDX11, GEMIN6, GPS1, TUBG1,
CLP1, MED9, TRAPPC11, MSTO1, ALG2, CDC73, UQCRH, RBBP8, NCAPD2, AQP7, MTOR, PSTK, TGS1, CHORDC1, UTP18, CMPK1, RPA2, KAT8, DDX27, PRPF40A, CYC1, NAT10, SBNO1, RRS1, EXOSC1,
SACM1L, DENR, GGTLC2, XRCC5, HAUS5, PSMD11, CUL1, GTF2A1, TAF5, RBM42, POP1, DARS1, PDAP1, NFKBIE, PRPF4, AFG3L2, RPE, EEF1G, ANKRD20A2P, PTPN23, HNRNPU, SMG6, SRSF10, HAUS4, C3orf38,
PPAN, CEP43, SNRPG, KTI12, DNAJC8, FNTB, PSMG1, SART1, KIF23, WDR3, SETD1A, VPS13D, ILF3, SNRNP35, PYM1, EPRS1, TRAIP, TOPBP1, DIMT1, RPAP2, RPL23A, POLR2K, IPO11, WDR25, SDHC,
NELFA, ANAPC5, CUL2, GTF3A, MOCS3, MRPL18, TBCA, SRRT, MRPL27, DHPS, VPS51, FGF10, EIF2B1, RPS14, RRP7A, RFT1, GMPPB, ANKRD11, MED26, CDAN1, BUD13, UPF2, CDK2, EXOSC5, METTL14,
COPE, TAMM41, GARS1, ABCF1, NOL6, HLA-C, SUPV3L1, CPSF3, VMA22, DPH3, TUBGCP4, SASS6, CEBPZ, SRSF6, RPS23, MAD2L1, ACTR6, BCL2L1, TTI2, BUB1, INTS7, EP400, EIF4E, SMNDC1, CPSF6,
NRF1, TERF2, MAT2A, METTL3, SMG5, RPN2, H2AC20, CYS1, UBE2D3, SCAP, SNIP1, ATP6V1H, ELAC2, POLR2F, RTCB, PNN, GINS4, NDUFB7, KIN, CDCA5, FAM32A, NSA2, SRP72, BTAF1, SRRM1,
PREB, CINP, EIF4A3, NAA20, BANP, NUP62, PLK4, RPSA, ALG1L1P, ABHD11, NUBP2, VHL, TFDP1, UBE2I, PRRC2A, NUDC, EIF4B, NXF1, DBF4, DSN1, DDX18, PFDN1, RRP15, MRPS21, CTNNBL1,
HIRA, RANBP2, PAM16, PLA2G10, TXNRD1, PAF1, NOB1, ADSL, H2BC4, CHCHD4, POLR3C, PSMD2, VPS28, RUMY2, EEF2KMT, RAB6A, TMSB10, EXOSC3, MRPL41, TNNT2, STX18, SLC35B1, LCE1C, PABPC1, ZC3H18,
CCNB1, NUP88, H2BC6, PFDN5, H2AX, RPS2, NUTF2, CSDE1, BDP1, MAU2, DCTN2, DHX36, SRP68, GEMIN4, HYPK, CCT8, ATP5F1B, ADRM1, EXOC3, DNAJC11, PPP2R1A, EIF4G2, RBAK-RBAKDN, EFTUD2, DDX46,
USP8, TTF2, WDR46, SNF8, TARS2, CHMP3, FIP1L1, TIMM29, EXOC8, PTPA, RPS7, TSEN54, RAD51, DCLRE1B, ALYREF, TCERG1, POU5F1B, RPS5, MEPCE, U2SURP, MARS2, NAA25, RNF4, SMARCB1, H3C13,
RPF1, ERVW-1, SEM1, MRPL53, OR1E2, AHCY, ANAPC1, BRCA2, H2BC14, DDX23, RPP40, COPS8, GFER, PSME1, RPS27A, MRTO4, GOSR2, IPO7, MPHOSPH10, ZNG1E, SNRPB2, CENPH, ESS2, RAD17, WTAP,
DR1, INTS8, SUGT1, NELFE, SPDYE2, THOC5, TTC1, CFDP1, NOTCH2NLA, TBCD, MRPL12, TEDC1, DDX59, MZT1, SCAF4, LARS1, RBBP4, MED22, SARS2, SRCAP, MCM3, GNB1L, SKP2, EEF1B2, CEP192,
YEATS4, PRODH, GCN1, NPIPA1, NAPA, BRD2, WDR7, NOL7, SRRM2, RPLP1, GTF3C1, USP7, PPP4R2, CCDC59, TUBA1C, FXN, SON, PIK3C3, GTF3C5, ARGFX, RHOQ, SUMO2, ATR, UPF3A, REV3L,
SRPRA, PSMG3, ZFP69B, CCNL1, YY1, HMGB1, UBE2N, MRPS9, VMP1, CTR9, HAUS3, TTI1, NUDT4, NUMA1, INTS5, SNUPN, PPIL2, ATP5MF, MRPL10, TSPYL5, ANLN, MED6, CENPT, KANSL2, MRPL32,
EPOP, CDC37, SDHAF2, NUP214, PPY, PES1, CWF19L2, EXOSC7, RPL6, ZNHIT3, PPP1CB, RPS27, DNAJA3, EIF3F, GLE1, POLR2H, NUDCD3, TRAPPC5, SSBP3, NUP155, NCAPH2, VPS41, ELP3, XRN1, BAP1,
LINC03124, CDC26, WDR70, MRPL38, DRAP1, SFSWAP, UBA3, NOL8, SCNM1, MOG, PDCD5, LENG8, DCTN3, ZFC3H1, VMA12, NMD3, SUPT16H, RIOK1, RPF2, NUCLEOLIN, VPS33A, TTK, YJU2B, EIF2S2, C19orf53,
ADAR, TEX10, TUBB8, HES7, SKIC8, PSMC4, NBPF3, PWP1, RPL7L1, STX5, PDCD7, TSG101, CAP1, BARD1, GBF1, PPARGC1B, ACO2, PRR5-ARHGAP8, WNK1, URI1, TSEN34, PPIL1, NFRKB, TAF1B, RPL34,
ATP5F1D, PSMB1, EIF2B4, PSMC1, ARMC5, TMED8, TOMM20, MIS12, RPS19BP1, MED4, WDR24, SNRNP48, C2orf69, HMGCS1, UTP23, CMTR1, PRPF39, GSTT2B, UBE2L3, KRTAP5-9, TRA2B, ZNF559, MRPL36, UQCRC2, H2AC4,
ERCC2, COX7C, MRPS7, RPL15, RPTOR, NUP98, TP53RK, PPP6C, MYBBP1A, YEATS2, MRPL55, PGD, PKM, NSMCE1, GATA3, LRRC37A3, KLC2, H2AZ1, TBCE, SKP1, NUP54, RPL36AL, HAPLN2, AGAP6, PHF12,
PELO, SARNP, GEMIN7, CCT6A, IARS2, RTF2, MRPL34, FAM133B, EXOSC9, FAM25G, MRPS11, ANAPC15, INO80, TMEM97, TUBGCP3, ARGLU1, TUBA1B, UQCRFS1, PNPT1, NKAPD1, DYNLL1, NDUFS1, SETD2, CFL1, HNRNPL,
ZNHIT6, BCAN, PGS1, NHLRC2, DIDO1, MRPL43, UBAP1, ICE1, MAGOH, ZNF816-ZNF321P, RPL41, RNF168, PDCD6, NDUFS5, PPP1CA, MED29, NXT1, MTG2, BANF1, COASY, HCFC1R1, RGP1, CHMP7, E4F1, POTEG,
ACTR10, POLR3E, VPS18, ZBTB17, AATF, TMEM82, TIMM23, RCC1L, SIN3A, RARS1, GTF2H2C, MRPL14, DDX20, RTF1, NDUFA6, SPDL1, HAPSTR1, LTV1, TFAM, MRPS30, PGAM1, OR4N2, PEF1, SEPSECS, SURF6,
NRBP1, UQCRQ, CDC40, RTRAF, FAF2, DIS3, TIPIN, SPTLC1, PPAT, KAT5, EPN3, PPIA, OR1D2, PFN1, PSMB7, MED7, SPCS3, SGO1, MED28, CEP68, CYCS, GOLGA6A, EFL1, TAF2, SF3B6,
CTU2, H3-3B, MXRA7, KDM2A, SGPP1, PSMG2, UNC119, USH1G, VPS72, SHQ1, GALP, HARS2, MRPL49, NDUFA11, RCL1, PPP1R11, LCN10, VPS37C, MRPL19, OSTC, HMGN2, FTH1, MRPS14, EXOC5, SMC5,
THOC6, RNASEH2C, INTS14, PSMD8, DLG1, WRAP53, SMG7, TTC4, CXXC1, GTF2H3, AP2S1, POLD2, GAR1, CHTF8, CASC3, FNBP4, SAMM50, CENPE, GRB2, KNL1, TAF1D, CEP131, COX5A, ZBTB35, CFAP20,
OTOP1, KANSL1, MRPS10, PPP1R7, GTF2E2, NDUFAB1, SUGP1, CCNK, C1QBP, SEC16A, NPIPB5, USP37, ISG20L2, GNL3, EEFSEC, SNAPC4, PPIE, GSDMA, ATP5F1E, MED18, FTSJ3, CTBP2, ZNF692, GPX4, NOS1AP,
SLC25A28, EIF5A, OR11H1, ZNF574, MRPL28, UTP11, H2BC3, HSF1, URM1, NAPG, ANAPC13, HOXA13, C1D, DNM1L, PFDN4, GNAQ, H3C1, PTCD3, H2AC18, RBMXL1, NIPBL, DNAJA1, FAM229A, TELO2, LAMTOR4,
CNOT1, FDXR, CBLL1, TRNP1, ALG1, GOLGA6L6, TXNL4B, GUCA2A, NUFIP1, NOTO, LAMTOR2, TUSC2, NCAPH, TFIP11, MRPL15, HMGCR, MTRNR2L8, H2BC18, KRTAP9-4, POLR3D, NDUFAF8, RIOK2, CXCL14, PPP2CA, MRPS23,
SNAP29, LTB4R2, HSCB, NFYB, CADM4, MRPL33, NUP153, ZCRB1, KRTAP5-7, TRIM49C, COQ2, YBX1, DCTN4, ELOA3BP, FANCM, CFAP97D1, METAP2, METAP1, STIMATE-MUSTN1, H2BC15, COX15, HSD17B12, GJA3, ITPKA, BCAS2,
SPRTN, IPO9, EXOC1, HGS, DOHH, NPM1, HJURP, NOP53, SDC1, CD2BP2, ARHGAP9, COX17, TPI1, ATG2A, RTN3, TLN1, ORC1, SEC23B, TMX2, POLG2, C17orf58, NOL12, DERL2, COPS2, OVCA2,
TIMCC, ZNF492, MRPS26, CCDC144NL, MYO1H, NDUFB6, MRPL2, MAP1LC3B, TERF1, PPP1R15B, GTF3C2, SPATA31A6, SMARCE1, WHAMM, FDX1, ZNF207, PSPC1, CNOT9, FNTA, UROD, PAX8, NUCB1, RPAP3, ZNF468, TCFL5,
ATRIP, EIF3L, DHX16, WDR54, HNRNPA1, CEP85, SLC25A10, DHX9, EIF2B5, C9orf78, ARID3A, KLHDC8A, EXTL1, EMC7, UTP25, TMEM184A, RPL30, LENG1, POT1, COX18, MBTPS1, ZNG1C, CPNE7, NOL11, INO80B,
UFM1, UBQLN4, USF2, DNM1, KRTAP4-2, MRPL13, HCRTR1, CPEB1, CDH5, URB2, MIPEP, RARS2, ARPC3, PAGR1, RNF40, AGO1, TOP1, MRPL39, RAC3, LSM11, PC, TCOF1, DLD, C8orf33, XPOT,
NOM1, TNFRSF8, CHD8, TADA2A, RSAD1, NDUFA2, HEMK2, MKNK1, ASF1B, ATL2, SLC16A5, METTL1, BCAR1, COG8, GTF3C4, INTS2, MRPS6, SRPRB, YAE1, TRAPPC6A, LSM6, SERBP1, MANF, OLFML3, TOX4,
ISCA2, MRPS5, GEMIN2, TPBGL, GOLGA8K, KRT17, GNPNAT1, ACTG1, RAD51D, DDX6, CNIH1, PNO1, CRIPTO, RNF14, GMPS, CHMP1A, NOLC1, KRTDAP, FAM219A, CFD, DPY19L2, GAK, SINHCAF, AGAP5, NDUFB10,
POGZ, HAMP, APC, NDUFS3, FLII, MRPS27, FOXD4L6, C16orf86, SLC7A5, EXOC7, PYURF, C1QTNF4, KLHL11, ACD, TADA3, ANKRD49, MYCBP, DGCR6L, TLCD1, ANKS6, TSFM, RPL22L1, MARCHF9, MIDN, ATP6V1D,
NOPCHAP1, RRP9, SRP19, USP10, MRPL20, CUL3, LTBP3, RNF8, PPIH, CXCL1, SPAG9, SETD5, P3H1, RTEL1, COG2, MMP17, NPEPPS, FEM1A, CSNK1A1, ATF4, RNF41, SPHK2, EARS2, RAD54L, MED27,
DDX19B, PSD4, SOX15, PPP2R3C, KRT10, NPB, TWF1, NIPSNAP3B, CCND1, SLC25A19, AQR, MRPL54, PCNX3, TIMM13, MVD, FRG2, NDC1, CCAR1, LSG1, TBC1D3B, DTD2, RASL10A, RSRC2, TXNDC17, RBM23,
TPP2, NUP160, KCTD10, NDUFA5, HNF1B, RBM27, ANKRD36, USP17L5, CNN2, ADAT3, GLRX5, TM7SF2, VDAC1, CTSO, RPL28, YPEL5, HAUS8, NPIPA5, SIGLEC14, TMEM86B, MEX3A, EMC3, RPS21, ASB16, RNASEH2A,
GPX2, LRRC37B, H2BC21, SRFBP1, ANAPC10, KRT8, RNF20, ZNF24, VWA8, MAX, MTRNR2L1, STARD7, MAPK15, OGFOD1, NCOA4, UBE2C, PRDM10, MICB, RABIF, CAMLG, TAF10

Screen: Cell-essential genes in HEC-251
To identify gene hits at an FDR < 0.05, ORCS estimated FDRs for the CERES Avana dataset using customized gold-standard positive and negative sets of genes. The custom positive set included genes essential in at least 90% of cell lines in both the CERES Avana dataset (PMID:29083409) and the 10 lines included in Bertomeu et al. (PMID:29038160). The custom negative set included genes essential in zero cell lines from one of the two datasets and in <=10% of the other dataset.
Cells: HEC-251 (Endometrial Cancer Cell Line)
Setup: Timecourse, 21 Days
Phenotype: cell proliferation
